Organism: Homo sapiens
Source: Harmonizome dataset NIBR DRUG-seq U2OS MoA Box Gene Expression Profiles
Set type: drug perturbation
Association: gene-drug perturbation associations by differential expression of gene following drug perturbation
Measurement: gene expression by RNA-seq

Increased expression (3):
RPS19, ZNF384, MYL6

Set: VA-57-TF22_1uM
Dose=1uM (Novartis)
